# estropipate

Organism: Homo sapiens
Source: DSigDB
Evidence: expression signature from Connectivity Map microarrays

Down in HL60 cells (2):
- COG5 (component of oligomeric golgi complex 5)
- DDX3X (DEAD-box helicase 3 X-linked)

Up in HL60 cells (4):
RPS11, APP, NCKAP1L, RPL27A

Down in MCF7 cells (1):
- LINC00273 (long independently transcribed non-coding RNA 273)

Up in MCF7 cells (1):
- EGR3 (early growth response 3)

Up in PC3 cells (24):
- ANKRD12 (ankyrin repeat domain 12)
- ATM (ATM serine/threonine kinase)
- ATP6V0E1 (ATPase H+ transporting V0 subunit e1)
- DHRS7 (dehydrogenase/reductase 7)
- EEF1D (eukaryotic translation elongation factor 1 delta)
- EEF1E1 (eukaryotic translation elongation factor 1 epsilon 1)
- EIF5B (eukaryotic translation initiation factor 5B)
- ENO1 (enolase 1)
- FGFR2 (fibroblast growth factor receptor 2)
- GNL3L (G protein nucleolar 3 like)
- HSP90B1 (heat shock protein 90 beta family member 1)
- LRRC37A3 (leucine rich repeat containing 37 member A3)
- MCL1 (MCL1 apoptosis regulator, BCL2 family member)
- NCKAP1 (NCK associated protein 1)
- NUCKS1 (nuclear casein kinase and cyclin dependent kinase substrate 1)
- PGK1 (phosphoglycerate kinase 1)
- RHEB (Ras homolog, mTORC1 binding)
- RPAIN (RPA interacting protein)
- RPLP2 (ribosomal protein lateral stalk subunit P2)
- TWF1 (twinfilin actin binding protein 1)
- TXN (thioredoxin)
- UTP18 (UTP18 small subunit processome component)
- VDAC3 (voltage dependent anion channel 3)
- ZNF652 (zinc finger protein 652)
